Pipamperone
Homo sapiens, Enrichr library LINCS L1000 Chem Pert Consensus Sigs

Set type: genes differentially expressed after treatment with a drug or compound
Resource: https://maayanlab.cloud/sigcom-lincs/#/Download

Up-regulated or higher (246):
PRUNE2, ACTA1, IPO13, IGSF3, CLDND1, TGFBR2, PMP22, TPM4, EMP1, DUSP14, GPNMB, RARRES1, EMX2, CD69, SCEL, KRT16, COMMD3, DENND4B, PNMA2, PPIC, TBC1D31, ALDH1A2, TPD52L1, PDE4D, FHL1,
WASF1, PRDX2, COL6A3, TACSTD2, KRT13, POSTN, MTRR, MYRF, PLS1, KPNA2, NQO1, CSK, FAM3C, CORO1C, EZH2, ID3, SLC7A5, IDH3A, CCL4, NPY, CCNA2, HSPA8, HSPB8, TMEM267, SLCO4A1,
STK26, CDH6, ANKRD36, ENPP2, TP53BP2, CAV1, TOP2A, PSMD3, PI3, ADARB1, CLIC3, C1QA, HOPX, SFTPD, NUDT11, ENC1, SLC2A1, FEZ1, KRT6B, SKP2, PMM2, KRT6A, MKNK1, COLEC12, TGM2,
PTP4A1, KLRK1, TLE1, PKP1, BCHE, AHR, S100A8, ORC5, SLC25A4, KLK6, BCL2L1, AKR1C1, MYL2, MIS18BP1, IL32, HDGFL3, CD8A, CLIC4, DDX47, AKR1B1, CLCA2, IRF8, FRMD4B, PAX5, SYNM,
LMO4, PGAM1, CCDC88A, MMP7, AMIGO2, RXRA, VPS72, AP5M1, KMO, GEM, MUC16, PPL, DES, AKR1C3, SLPI, ENO2, HPGD, FXYD3, ADIRF, PFKM, CLDN1, GZMK, PLCB1, KRT5, TP63,
SLCO2B1, CENPU, RHOB, MET, HACD1, COL4A5, GZMA, CCND2, HLA-DQB1, SLC6A8, P3H2, DAB2, MAVS, S100A7, PCNA, ASPM, DLD, LUM, CTPS1, ID1, PEA15, CDH18, CHMP4A, FABP5, VPREB1,
VDAC1, CNN3, CAMK2N1, SMC1A, KRT17, TTN, HK2, AKR1C2, VCPKMT, KRT19, TRIB2, HILPDA, LYPD3, NCAPD3, CCL19, CAV2, KIF18B, BASP1, NRIP1, MYL1, RIMS3, FCER2, GZMH, NKG7, NAMPT,
EED, ANXA4, MTF2, MS4A6A, TSPAN13, GSDME, SPRR3, NTS, GCLC, S100P, LMO3, KRT14, CXCL9, TNC, CHRDL1, CSTA, HBB, NEMF, TSKU, IFNG, KRT7, NOP2, RAP2C, GNLY, ODC1,
PRC1, GRIA2, MYH2, IL2RB, ARPP19, SPRR1B, KIF20A, RRM2, PKM, POLE2, PRAME, JCHAIN, COCH, DIPK1A, CXCL13, HSPB7, DSG3, PIN1, DBF4, CYP1A1, LTN1, PRKCB, GZMB, XCL1, S100A9,
C1QB, THAP12, RAB9A, PERP, CENPB, GPRC5A, TCAF1, ADCY1, MCOLN1, SNX10, GALNT14, CD53, PSG5, C3, ADA, MYOT, ALDH3A1, CCNE1, TRIM29, HMGB1, CENPE

Down-regulated or lower (247):
TP53, AQP9, ARHGEF40, SCG5, ATP6V1D, FST, RBP1, LRRFIP1, SELPLG, KDM5D, CLDN8, PROM1, ALCAM, TUBB2B, FBXL12, VAT1, PUF60, SPAG16, SLC17A5, CEP57, ANAPC13, PEBP1, FGFR1, CYBA, F5,
DDX3Y, TUBB2A, GJB1, CCL20, CDKN1C, CXCL8, BBX, CPS1, RNF167, NFIC, LAMP5, ARMCX2, TLR4, WBP1L, FABP1, NCAM1, INSR, TUBA4A, CLU, LGALS3BP, SFRP4, RPL36, ASH2L, IFITM1, GCA,
PER1, PSMB8, TSPAN8, MFSD11, ISG15, PEG3, PADI2, CD93, FBLN5, CYP17A1, VDR, LXN, SPINK1, CTSA, RRAGD, MT2A, PODXL, COL10A1, HSD11B2, MICAL2, CHIC2, FAM114A1, CRIP1, MT1H, DEPTOR,
AEBP1, TMEM255A, CHL1, DPEP1, NFIB, PDGFRL, CIRBP, PSAP, IL6R, NEFH, VNN1, KLF2, FOSB, CD302, COL11A1, ZNF586, DPYSL3, NSG1, PEG10, CEACAM1, CFH, DIRAS3, EDN3, MAGT1, UGT2B28,
ATP6V0B, HSD11B1, ECE1, TREM1, SPATS2L, ADRA2A, QDPR, NT5C2, PABPC3, MAP1LC3B, NUPR1, ADA2, EEF1D, EFHD1, SRPX, ITFG1, SERINC3, CALCA, CTSZ, LMCD1, SQOR, IFIT1, EIF5A, MATN2, SERPINA3,
KLF7, CRISPLD2, CRABP1, MMP1, KDSR, MME, THBS1, TMEM204, DCN, CLC, ERLIN2, SGCE, MAFG, PDCD4, G0S2, GOLGA8A, FGL2, FOXO1, AKT3, ACVR1, WIPI1, TSC22D3, COLEC11, DYRK3, PID1,
GSTT1, MT1HL1, DLK1, SORL1, ESR1, YIPF5, PAN2, CXCL5, IL1R1, FKBP5, GATM, ISG20, SKAP2, TRPS1, FCGBP, TMT1A, ZBTB16, LAMA2, INHBA, TFF3, KCNJ15, ALDOB, ZNF721, VPS35, MT1X,
RASL11B, PCSK5, KCNQ1, ECM2, ACSL5, LRRC17, MT1G, CXCL3, NAV2, BTG1, IFI6, SLC39A14, KAT6B, MST1, TXNDC9, SLC7A8, EIF1AY, KLF6, AZGP1, HSD17B2, DCXR, SPARC, EGR1, THBS2, PLAUR,
AKR7A3, RCN1, IKBKE, LY96, PLXNC1, ANK2, HNMT, HERPUD1, PTX3, STAR, COL18A1, RPS4Y1, MKNK2, CEMIP, MT1E, BMP6, DHCR24, MT1F, TNFAIP6, ADD3, GREB1, ZNF160, BST2, CD55, RASA4,
HOXC6, PCK1, ZBTB18, ZMYND8, CSGALNACT1, TNFAIP3, KLHL3, AREG, RUFY3, GOLT1B, TFPI, NOSIP, BPHL, IRS1, XPNPEP1, NUP93, SARAF, DAXX, LSM5, RAB11FIP1, CHGB, CA4
